Organism: Homo sapiens
Source: Enrichr library L1000 Kinase and GPCR Perturbations
Set type: genes differentially expressed after knockdown, knockout, mutation or overexpression of the named gene
Resource: https://clue.io/

Up-regulated or higher (300):
ABCA4, ACSBG1, ACSL6, ADRA1A, AFF2, AGXT, AKAP8, AKT2, ALPK1, ALX3, ANAPC1, ANKFY1, ANKMY1, AQR, ARAP2, ASB1, ASB4, ATF7, ATP5F1D, ATP8B1, AVPR1A, AXIN1, B3GALT1, B3GALT2, B9D2,
BAIAP2, BCL2, BIN3, BTF3, BTN2A3P, C6orf62, CACNA1E, CADPS, CCDC92, CCKBR, CCT8L2, CD22, CEP290, CFAP410, CFAP46, CHD7, CHRNB4, CHRNE, CLUH, COL9A1, COQ8B, COXFA4, CPA1, CPN2, CRB1,
CRISP1, CRYBB1, CRYGD, CSN3, CUL2, CYP2D6, DCAF4, DCAKD, DLGAP1, DOT1L, DPM3, DRD4, DTNA, DUSP8, EEIG1, EFNA2, EMX1, ENGASE, EXTL3, FAABTP, FAM215A, FBXW7, FCGR1A, FHIT, FKBP6,
FLJ42627, FN3K, FOXO4, FUT2, GARNL3, GCNT4, GLI2, GLRB, GPR12, GPR21, GPR75, GPR85, GPRC5D, GRM7, GSTCD, H2BC8, HCG4, HERC2P3, HES2, HEXA-AS1, HLX, HOXA4, HOXB3, HOXD9, HRC,
HRH2, HSF1, IBA57, ICAM3, IFFO1, IFT56, IGF2-AS, IGFBP5, INTS3, ISL1, KCNB2, KCNH1, KIAA1614, KIRREL1, KLHL1, KLHL25, KREMEN2, KRT35, LAPTM4A, LMAN2, LOC100093698, LOC100272216, LOC100287483, LOC100506469, LPAR2,
LRIT1, LRP12, LRP1B, LRRN2, LRRTM4, LTN1, LY6G6E, MAGEB4, MAML3, MAP2K5, MAP2K7, MAP3K20, MASP2, ME2, MECR, MED23, MEF2D, METTL5, MGAT4C, MGAT5, MLNR, MLXIP, MMADHC, MNT, MOG,
MRNIP, MRPL19, MTF1, MTNR1B, MTREX, MTRF1L, MTUS2, MUC6, MYCNOS, MYF5, MYL1, MYL11, N4BP2L2-IT2, NEK9, NHP2, NOL10, NOP16, NOTCH1, NOX3, NPDC1, NR1H2, NR5A1, NUDCD3, NYX, OBSCN,
OR2J2, OR7C1, P2RX2, PABPC4, PCDH11Y, PFN1, PGAM1, PHF14, PHLPP1, PIK3R2, PMPCA, PNN, PODNL1, POFUT2, POLR2F, POM121, POU3F3, PPAN, PRDM10, PRDM12, PRO2964, PRSS1, PTCH2, PTH, PTPN12,
PTPRN2, QRSL1, QTGAL, RAB11FIP1, RAB35, RACK1, RAD50, RANBP6, RARS2, RBM26, RGR, RGS6, RGS7, RIGI, RNF32, RPL10, RPL15, RPL23AP7, RPL28, RPL35A, RPL39, RPL5, RPL7A, RPLP2, RPS13,
RPS19, RPS28, RPS6KA6, RPS8, RRP1, RRP9, RSPH14, RXFP3, SAFB, SAMD4A, SAT1, SCAMP1, SEC14L5, SEPTIN2, SFSWAP, SGSM3, SGTA, SH2B1, SH3GL1, SIRT5, SLC24A1, SLC25A10, SLC6A2, SLITRK2, SNU13,
SPATA6L, SPOUT1, SPTBN5, SPTLC2, SREBF1, SUGP1, SYCE1L, TBX1, TBX5, TIMM23, TNK2, TNNI1, TNNT2, TNRC6B, TPD52L1, TRAF3, TRAP1, TRAPPC9, TRMT1, TRMT9B, TSC22D4, TTC22, TUB, TWNK, UFC1,
ULK2, URB1, UTP6, VENTXP1, VIPR2, VPS37C, VRTN, WHR1, WNT1, XDH, XKR8, YIPF2, YTHDC1, ZC2HC1C, ZFHX2, ZNF208, ZNF292, ZNF407, ZNF428, ZNF471, ZNF574, ZNF576, ZNF675, ZNF696, ZXDB

Down-regulated or lower (300):
AANAT, ACOX2, ACRV1, ACSM1, ACTL6B, ADAM22, ADCY10, AHCYL2, AIPL1, ALDH3A2, ALKBH4, ANO10, AP1B1, ARHGAP1, ARHGAP12, ARNT, ARPP19, ASIC2, ATG4A, ATP13A2, ATP6V1G2, ATP6V1H, AZGP1P1, B2M, B3GALT5,
B3GAT3, BABAM2, BICRAL, BIRC5, BLVRA, C1orf159, C1orf174, C5, CA7, CASP6, CASR, CCDC177, CCDC70, CCDC82, CD248, CD69, CDC25A, CDC42, CDK13, CDK5RAP2, CENPB, CEP76, CFH, CHRM2, CLCC1,
CLCN1, CLIP3, CLSTN1, CMKLR1, CNOT9, COA1, COL19A1, COPB2, CORO2A, CRHR2, CSNK2B, CSRP1, CTSL, CYBA, CYLC2, CYP19A1, DHPS, DNM1, DPF2, DSG2, ECHDC3, EIF2B3, ELAVL4, EMC3, ENO2,
EPOR, ERMAP, EXOSC2, FAM114A2, FBXO42, FBXO9, FEN1, FES, FKBP15, FKBPL, FLT3LG, FOXD2, FRS3, GABPB1, GABRA6, GABRD, GAGE3, GAPVD1, GEMIN6, GINS2, GLE1, GNAS, GNE, GNG12, GORASP1,
GPC1, GPD2, GPR107, GPR20, GPR31, GSK3A, GSTT4, HCG4B, HERC3, HFE, HINFP, HOXD13, HRAS, HSBP1, HSD17B11, HSD17B4, HSPA14, HSPA6, HTR1D, HTR6, IFIH1, IFNA21, IFT52, IGF1R, IGHV5-78,
IL12RB1, ILK, INTS7, ITGB3BP, KIF1C, KLHL20, KRT32, KRT37, KRT83, LGALS13, LHX5, LILRB4, LIME1, LOC100129648, LOC730227, LPAL2, LRRC42, LSM5, LYPLA2P1, MAGEC2, MAN1A2, MBOAT7, MED21, METTL18, MGAT2,
MICA, MICOS10P1, MLH1, MOGS, MRPL20, MTMR4, MXD3, N4BP2L1, NABP2, NAGA, NCAPG2, NCBP1, NCKIPSD, NDUFAF5, NECAB3, NEDD8, NELL1, NRP2, NRSN2, NSL1, OCEL1, OCM2, OGG1, OLFML1, OR10C1,
OR12D3, ORC2, OSMR, OTULINL, PACC1, PARP2, PARVB, PBOV1, PCBP3, PCNT, PCOLCE2, PCYOX1, PCYT1B, PDHA2, PHLPP2, PIN1P1, PLK1, PLSCR1, POLD3, PPBPP2, PPP2CA, PPP2R3C, PRAMEF10, PRDM11, PRDM5,
PRKACG, PRL, PRSS21, PSMA4, PSMB4, PTPRJ, PWP1, QPCTL, QSER1, RAB4A, RAD51, RAD54B, RALB, RASSF8, RBM34, RBM6, RBMY2FP, REEP5, RFC2, RFC5, RGS16, RHOG, RNF2, RNF40, RPL13P5,
RPL27A, RPL32, RPLP0, RPLP1, RPP30, RPS6KA1, RPS6KA4, RRH, SAC3D1, SCAND2P, SCYL3, SDHB, SENP7, SETD4, SHANK1, SIX6, SKP1, SLC17A4, SLC22A14, SLC33A1, SLC37A4, SLC4A2, SLC5A4, SLC6A8, SLC8A1,
SLC8A2, SLC9A7, SNRNP27, SNRPC, SNRPD3, SORBS3, SPCS1, SPDL1, SSX3, STAM2, SYT11, TACSTD2, TAF5, TBC1D10B, TBXAS1, TECR, TMEM109, TMEM123, TMEM14A, TNFRSF8, TOP3A, TPI1, TPRA1, TRIM5, TRIM62,
TRMO, TRPM3, TSSK1B, TUBB4B, TUBD1, TULP2, UBE2L6, UBR7, UNC119B, UNKL, UQCR10, USH2A, VAMP5, VCP, VCPIP1, VPS13A, WWTR1, ZFR2, ZKSCAN3, ZNF143, ZNF200, ZNF41, ZNF557, ZNF821, ZSCAN32

Gene list: IGF1R knockdown 96h A375
